BD-27-CC87_1uM
Homo sapiens, Harmonizome dataset NIBR DRUG-seq U2OS MoA Box Gene Expression Profiles

Dose=1uM, Amlexanox, Mediator Release Inhibitors targeting S100A12, S100A13 (Novartis, 2161)

Link: https://pubchem.ncbi.nlm.nih.gov/compound/2161
Set type: drug perturbation
Association: gene-drug perturbation associations by differential expression of gene following drug perturbation
Measurement: gene expression by RNA-seq

Increased expression (163):
COX6B1, NDUFA9, RPS27, NDUFC2, RERGL, BLVRB, RPL37A, SNRPB, NDUFA3, RPLP2, RPS15, RPL18, SHISA5, MZT2B, TBCB, LOC112694756, RPL38, UBB, GAPDH, ROMO1, MZT2A, RPLP1, RPL37, GSTP1, MT1E,
SCAND1, VPS28, RPL35A, NPPC, MLF2, HMGA1, GPX4, RPS14, ASL, RBM38, HSD17B10, EIF3G, HSPB1, POLR2E, YDJC, ATP5ME, PRDX5, HIGD2A, ATOX1, RPL19, S100A2, UQCC3, TIMM17B, NDUFB10, PSMB6,
NDUFA13, RPL8, S100A6, RPL28, CCT7, PYCR1, RPS5, PRPF8, GSDMD, TIMP1, TMEM9, COX6A1, TRAP1, EIF5AL1, TPM2, UBC, MAP7D1, NHP2, ALKBH7, C19orf33, PSMC3, SCYL1, RPL18A, RPS3, RUVBL2,
ERGIC3, KRT17, MAGED2, MAP2K2, MRPL11, FKBP2, ADRM1, RPS19, SSR4, LAMTOR1, MYDGF, NAA10, RPS2, PAFAH1B3, CCDC85B, TMEM109, BCL7C, OAZ1, FAU, BOP1, SSNA1, BCAR1, TUFM, KCNN4, AURKAIP1,
LAGE3, CISD3, POLR2J, NUDT1, AIFM2, CCNI, MSRB1, GUK1, SEC61A1, NDUFB7, FTL, NF2, NDUFA11, DOK7, GPC1, RABAC1, EDF1, UQCR10, RACK1, MRPL14, NDUFB9, SEM1, TMEM258, FES, HSPA8,
MRPS34, BSG, GALK1, PTOV1, SRMS, RPL41, COPE, SNRNP70, IMPDH2, HCFC1R1, PSMD1, RPL36, MRPL36, TAF10, HDGF, LMNA, ATP5MC2, COX5B, MRPL13, PHB2, THAP7, TMEM205, TPGS1, MVP, FUOM,
SNX8, NR2F6, IFRD2, MICOS13, QPRT, SNRPD2, ISOC2, ATP5MF, TAGLN2, PRDX2, NAXE, DCXR, CYB5R3

Decreased expression (33):
NFKBIA, TMPO, PCLAF, MAGED1, RRM2, PGK1, SP100, MCM3, RXYLT1, MAPK1, KTN1, TUBB6, CALM2, EIF4G2, TAF9, TMED10, NPC2, HNRNPD, ACTG1, COTL1, RAN, LAPTM4B, RPS4X, RBFOX2, ALDH9A1,
RPL5, RPL23, MAGEA6, FSTL1, HNRNPAB, PHGDH, LRRC37B, MAGEA3
